# CPC003 HA1E 24H-methoprene acid-10.0

Organism: Homo sapiens
Source: Enrichr library LINCS L1000 Chem Pert
Set type: genes differentially expressed after treatment with a drug or compound
Resource: https://clue.io/

Up-regulated or higher (102):
- YIPF1 (Yip1 domain family member 1)
- RASGRP2 (RAS guanyl releasing protein 2)
- SPICE1 (spindle and centriole associated protein 1)
- TAF6 (TATA-box binding protein associated factor 6)
- RPA1 (replication protein A1)
- CTNNAL1 (catenin alpha like 1)
- IL16 (interleukin 16)
- CEP76 (centrosomal protein 76)
- CDC42EP1 (CDC42 effector protein 1)
- WSB2 (WD repeat and SOCS box containing 2)
- IER3 (immediate early response 3)
- DYNC1LI2 (dynein cytoplasmic 1 light intermediate chain 2)
- CPOX (coproporphyrinogen oxidase)
- ELK4 (ETS transcription factor ELK4)
- ITPR1 (inositol 1,4,5-trisphosphate receptor type 1)
- ANK1 (ankyrin 1)
- ACD (ACD shelterin complex subunit and telomerase recruitment factor)
- NQO2 (N-ribosyldihydronicotinamide:quinone dehydrogenase 2)
- DSP (desmoplakin)
- TFCP2 (transcription factor CP2)
- TBX2 (T-box transcription factor 2)
- ATP2B2 (ATPase plasma membrane Ca2+ transporting 2)
- HDGFL3 (HDGF like 3)
- OSBPL7 (oxysterol binding protein like 7)
- ARSD (arylsulfatase D)
- DNMT1 (DNA methyltransferase 1)
- NR3C1 (nuclear receptor subfamily 3 group C member 1)
- CDH3 (cadherin 3)
- GGCX (gamma-glutamyl carboxylase)
- CAST (calpastatin)
- PCBD1 (pterin-4 alpha-carbinolamine dehydratase 1)
- KDM5B (lysine demethylase 5B)
- ARHGEF12 (Rho guanine nucleotide exchange factor 12)
- PSMD10 (proteasome 26S subunit, non-ATPase 10)
- WNT7A (Wnt family member 7A)
- REEP4 (receptor accessory protein 4)
- TCEAL4 (transcription elongation factor A like 4)
- PTPRF (protein tyrosine phosphatase receptor type F)
- ATP1B1 (ATPase Na+/K+ transporting subunit beta 1)
- PSG3 (pregnancy specific beta-1-glycoprotein 3)
- KIF22 (kinesin family member 22)
- MEIS3P1 (Meis homeobox 3 pseudogene 1)
- TAX1BP1 (Tax1 binding protein 1)
- NRIP3 (nuclear receptor interacting protein 3)
- MT1G (metallothionein 1G)
- TJAP1 (tight junction associated protein 1)
- ENDOU (endonuclease, poly(U) specific)
- SEC63 (SEC63 protein translocation regulator)
- KBTBD11 (kelch repeat and BTB domain containing 11)
- PATJ (PATJ crumbs cell polarity complex component)
- PCSK2 (proprotein convertase subtilisin/kexin type 2)
- ABCB6 (ATP binding cassette subfamily B member 6 (LAN blood group))
- KDM4A (lysine demethylase 4A)
- PDE4DIP (phosphodiesterase 4D interacting protein)
- NPAS2 (neuronal PAS domain protein 2)
- CPD (carboxypeptidase D)
- LILRA2 (leukocyte immunoglobulin like receptor A2)
- MAPK1IP1L (mitogen-activated protein kinase 1 interacting protein 1 like)
- UBR7 (ubiquitin protein ligase E3 component n-recognin 7)
- ETF1 (eukaryotic translation termination factor 1)
- PPFIBP2 (PPFIB scaffold protein 2)
- NRXN2 (neurexin 2)
- SNX11 (sorting nexin 11)
- IREB2 (iron responsive element binding protein 2)
- CAPG (capping actin protein, gelsolin like)
- PPIA (peptidylprolyl isomerase A)
- MMP2 (matrix metallopeptidase 2)
- NCR3 (natural cytotoxicity triggering receptor 3)
- H2BC8 (H2B clustered histone 8)
- ABCC6 (ATP binding cassette subfamily C member 6)
- TXNRD1 (thioredoxin reductase 1)
- RBKS (ribokinase)
- NBR1 (NBR1 autophagy cargo receptor)
- CYP2E1 (cytochrome P450 family 2 subfamily E member 1)
- APOE (apolipoprotein E)
- MYCBP2 (MYC binding protein 2)
- TCTA (T cell leukemia translocation altered)
- CYP1A2 (cytochrome P450 family 1 subfamily A member 2)
- LMX1B (LIM homeobox transcription factor 1 beta)
- PRPF18 (pre-mRNA processing factor 18)
- LAP3 (leucine aminopeptidase 3)
- INO80B (INO80 complex subunit B)
- PTMA (prothymosin alpha)
- IMPG1 (interphotoreceptor matrix proteoglycan 1)
- NR4A2 (nuclear receptor subfamily 4 group A member 2)
- CD4 (CD4 molecule)
- TPSB2 (tryptase beta 2)
- TAF9B (TATA-box binding protein associated factor 9b)
- TAPBPL (TAP binding protein like)
- FZR1 (fizzy and cell division cycle 20 related 1)
- RPAIN (RPA interacting protein)
- MPZL1 (myelin protein zero like 1)
- NRXN3 (neurexin 3)
- MAP2K2 (mitogen-activated protein kinase kinase 2)
- ITGB1BP1 (integrin subunit beta 1 binding protein 1)
- IGHMBP2 (immunoglobulin mu DNA binding protein 2)
- NPEPL1 (aminopeptidase like 1)
- DDB1 (damage specific DNA binding protein 1)
- IPO7 (importin 7)
- PPP6R1 (protein phosphatase 6 regulatory subunit 1)
- SIGLEC8 (sialic acid binding Ig like lectin 8)
- CROCCP3 (CROCC pseudogene 3)

Down-regulated or lower (56):
PRB1 ATG3 BMP15 CHEK1 CPS1 TES C6orf62 MPIG6B ACSBG1 DENR CACNB1 ERBIN DSCR4 PTGDR2 ZNF287 PTGER4 DHRS2 CGREF1 CYP2A7 CELA2B DEPDC1 BCAT1 FBL CDHR1 BABAM2
CD6 AP1M2 PRKAR1B ATP6V0E2 CLEC4A DR1 CD47 SMAD3 PSMC6 ARPP19 CASP2 SIRT5 CXCR3 ATG9A GATA4 GULP1 PVRIG DPYD BNC2 HHEX APRT ASMTL DYRK1B PUM2 ARHGAP25
EHMT1 CREB3L1 CPS1-IT1 CCL5 CEP135 COL8A1
